Gene set: felbinac-3061
Species: Homo sapiens
Database: Harmonizome dataset CMAP Signatures of Differentially Expressed Genes for Small Molecules
Set type: small molecule perturbation
Association: gene-small molecule associations by differential expression of gene following small molecule perturbation
Measurement: gene expression by microarray

Increased expression (95):
- ADAM7 (ADAM metallopeptidase domain 7)
- AGER (advanced glycosylation end-product specific receptor)
- ANGPT4 (angiopoietin 4)
- AREG (amphiregulin)
- ARTN (artemin)
- ATP8A1 (ATPase phospholipid transporting 8A1)
- ATXN3L (ataxin 3 like)
- BRF1 (BRF1 general transcription factor IIIB subunit)
- CACNA1G (calcium voltage-gated channel subunit alpha1 G)
- CDHR5 (cadherin related family member 5)
- CEMP1 (cementum protein 1)
- CLDN3 (claudin 3)
- CNN1 (calponin 1)
- COL1A1 (collagen type I alpha 1 chain)
- CPN2 (carboxypeptidase N subunit 2)
- CYP39A1 (cytochrome P450 family 39 subfamily A member 1)
- DICER1 (dicer 1, ribonuclease III)
- DLGAP1 (DLG associated protein 1)
- EDDM3B (epididymal protein 3B)
- EDN1 (endothelin 1)
- EPAS1 (endothelial PAS domain protein 1)
- EYA3 (EYA transcriptional coactivator and phosphatase 3)
- FARP1 (FERM, ARH/RhoGEF and pleckstrin domain protein 1)
- FGFR2 (fibroblast growth factor receptor 2)
- FOXD3 (forkhead box D3)
- GALR1 (galanin receptor 1)
- GLRA2 (glycine receptor alpha 2)
- GMPR (guanosine monophosphate reductase)
- GPR35 (G protein-coupled receptor 35)
- GRIA3 (glutamate ionotropic receptor AMPA type subunit 3)
- GRM4 (glutamate metabotropic receptor 4)
- HAB1
- HLA-DOA (major histocompatibility complex, class II, DO alpha)
- HNMT (histamine N-methyltransferase)
- HOXD13 (homeobox D13)
- HTR5A (5-hydroxytryptamine receptor 5A)
- IGHD (immunoglobulin heavy constant delta)
- IMPG1 (interphotoreceptor matrix proteoglycan 1)
- INTS15 (integrator complex subunit 15)
- ITGA3 (integrin subunit alpha 3)
- KCNJ14 (potassium inwardly rectifying channel subfamily J member 14)
- KLK3 (kallikrein related peptidase 3)
- KRT12 (keratin 12)
- KRT14 (keratin 14)
- L3MBTL1 (L3MBTL histone methyl-lysine binding protein 1)
- LAMA4 (laminin subunit alpha 4)
- LEP (leptin)
- LLPH (LLP homolog, long-term synaptic facilitation factor)
- MAB21L1 (mab-21 like 1)
- MAP2K7 (mitogen-activated protein kinase kinase 7)
- MED25 (mediator complex subunit 25)
- MEOX2 (mesenchyme homeobox 2)
- MORC1 (MORC family CW-type zinc finger 1)
- MPDZ (multiple PDZ domain crumbs cell polarity complex component)
- MTMR8 (myotubularin related protein 8)
- MYO1D (myosin ID)
- NHLH2 (nescient helix-loop-helix 2)
- NPTXR (neuronal pentraxin receptor)
- NRAP (nebulin related anchoring protein)
- NRG1 (neuregulin 1)
- NRG2 (neuregulin 2)
- NUP188 (nucleoporin 188)
- OAS1 (2'-5'-oligoadenylate synthetase 1)
- PALS1 (protein associated with LIN7 1, MAGUK p55 family member)
- PBOV1 (prostate and breast cancer overexpressed 1)
- PCDHB17P (protocadherin beta 17 pseudogene)
- PHF2 (PHD finger protein 2)
- PIK3C2G (phosphatidylinositol-4-phosphate 3-kinase catalytic subunit type 2 gamma)
- PKD2L2 (polycystin 2 like 2, transient receptor potential cation channel)
- PPP1R2C (PPP1R2 family member C)
- PRDM12 (PR/SET domain 12)
- PRSS3 (serine protease 3)
- RBBP4 (RB binding protein 4, chromatin remodeling factor)
- RBM12B-AS1 (RBM12B antisense RNA 1)
- RBP3 (retinol binding protein 3)
- RHO (rhodopsin)
- RIBC2 (RIB43A domain with coiled-coils 2)
- RPS6 (ribosomal protein S6)
- RS1 (retinoschisin 1)
- SIM2 (SIM bHLH transcription factor 2)
- SLC48A1 (solute carrier family 48 member 1)
- SOX10 (SRY-box transcription factor 10)
- SPSB1 (splA/ryanodine receptor domain and SOCS box containing 1)
- SPTBN5 (spectrin beta, non-erythrocytic 5)
- SRPK3 (SRSF protein kinase 3)
- SUPT20H (SPT20 homolog, SAGA complex component)
- TAP2 (transporter 2, ATP binding cassette subfamily B member)
- TBX2 (T-box transcription factor 2)
- TMSB4Y (thymosin beta 4 Y-linked)
- TNFSF18 (TNF superfamily member 18)
- TRPC7 (transient receptor potential cation channel subfamily C member 7)
- TSHZ2 (teashirt zinc finger homeobox 2)
- TSR3 (TSR3 ribosome maturation factor)
- TUSC3 (tumor suppressor candidate 3)
- USP2 (ubiquitin specific peptidase 2)

Decreased expression (98):
PRKACG LIMD2 ZNF76 TMEM242 PIGQ ABCC2 SPHK1 PLEKHA5 KCNS1 NR3C2 KIAA0753 KL IFT54 ZNF768 ADGRE3 CDY1 TMEM53 IBA57 MCTP2 VN1R1 ZNF219 USP53 PSG4 RHOB DTX2
DOLK LOC257152 MBTPS2 NT5M ZNF492 CNNM1 ZNF155 EEIG1 INCENP DPY19L1P1 MICOS10P1 IL22 PLA2G15 RPL23AP53 C1QB KIF24 STATH SGCE VPS33A OR7E47P ATG10 ZNF280A DPYS FRMD1 ZNF711
ALOX12 ASTE1 WFDC2 OCM2 DCAF4 APOBEC2 ASPSCR1 CDKL1 STK16 KLRG1 GID4 PTPN4 AIRE ABL2 ACP3 BGLAP HROB ADTRP SGPP1 DGKG SLC35F6 HYAL3 KIAA0408 FOXO4 PPP4R3B
TNFRSF12A SEMA3A NOD1 SLC25A23 PTCD1 QSER1 PLA2G7 NOL10 FER FKBP9 PARP3 DHRS9 S100A12 DYNC2H1 TSC22D4 ADA2 LPAR3 GPX2 CYP2W1 H1-5 ARR3 OR1D2 DNAAF11
